NR1I3 KO MOUSE GSE40120 CREEDSID GENE 3067 DOWN
Mus musculus (genes given as human orthologs), ChEA3 benchmark signatures

Content: genes that go down after a single transcription factor is knocked out, knocked down or overexpressed (GEO study)

Genes (220):
TIPE1, AHR, SAA3P, GLYCTK, SELENBP1, SNRPE, MTX2, PNRC2, TFPI2, FBXO21, LASP1, PPM1M, GSTP1, HMGCS1, SLC4A4, ATP11C, ARL6IP1, CHPT1, METTL23, MCRIP1, S1PR1, CALD1, SGPL1, INHBC, OBP2A,
ARHGEF10, IFRD2, NDUFB6, CLEC4F, P2RX4, FPR2, CD5L, PPOX, CPEB2, GSTM2, SNTG2, WDR6, WDTC1, STBD1, SMPD2, GCLC, RAB24, TYW5, HAO1, BST2, CYBB, COQ7, PRKRA, DCT, SNHG11,
CLEC7A, MIA2, DDIT4, CYP7B1, PTPRF, IGFBP3, LRP5, F11, MEG3, SCG3, PDZRN3, TBCEL, KMO, SOCS3, GALK2, DAPK2, MMD, MOXD1, RAD23B, GSTA4, GSTM1, EFR3A, F2R, DIO1, ALDH1A1,
COL3A1, NAV2, TPMT, PCP4L1, LRRC40, SLC15A4, SERPINE2, TSPAN12, SLC38A2, ABHD3, CLPX, CYP8B1, CUL4A, CXCL1, ALDH7A1, FGD6, FABP2, H1-9P, BDH1, ANXA5, SMO, DRAM2, ASNS, EPHX2, NKIRAS1,
SCAND1, PLEKHB1, VSIG4, DAZAP2, HNMT, CEP85, CNMD, INCA1, STK25, ABCD3, CD163, C6, SMAGP, CXCL13, CPEB4, IVNS1ABP, ST3GAL3, PSMG2, CPOX, HHEX, CELA1, FERMT2, WSB1, NME7, ALAS2,
PPP1R3C, HSD17B11, IDH1, ALAS1, PPARG, CSAD, APOB, CERS2, GHR, AADAC, CXCL14, ADGRE4P, ST7, AOX1, ELOVL2, DDC, ABCB10, SEPTIN9, CDH1, OMD, LRAT, PNPLA7, SLC16A1, NPR2, CAT,
ELOVL3, IHH, CMTM6, SH3BGRL, PLA2G12A, SEC23B, ERRFI1, HSD17B4, TRIB3, HSD3B7, GBP6, SGK2, OAZ1, GCLM, PHLDB2, PLS3, MIF4GD, PDGFC, TLCD4, RECQL5, CYP7A1, EPHX1, SPAST, FABP1, SLC30A5,
ENPP5, ACTL6A, LACTB, CD52, ETHE1, CASP6, NUDCD3, ADH4, CD81, TRIT1, NUDT7, GLUL, EPS8L2, RAD51B, LPL, COPA, CROT, AADAT, ELL2, IRF7, PYGL, IL1R1, ABCG2, SUCNR1, MLH1,
MANBA, PRKD3, KCND3, NR1D1, MAD2L2, MTM1, GSTA1, HSD17B2, LGR5, SEC11C, VNN1, COQ8A, H2AZ1, CKS1B, HSD17B13, TSEN34, ABCC3, LGALS1, C9, NR1I3
